# Abemaciclib_MIA PaCa-2

Organism: Homo sapiens
Source: Harmonizome dataset Tahoe Therapeutics Tahoe 100M Perturbation Atlas
Set type: drug perturbation
Association: gene-drug perturbation associations by differential expression of gene following drug perturbation
Measurement: gene expression by RNA-seq

Abemaciclib perturbation in MIA PaCa-2 cell line (Tahoe Therapeutics)

Increased expression (100):
GBE1, DST, KCNMA1, CMIP, P4HB, SEMA3C, RASSF8, RUNX1, TSC22D2, FNIP1, GMDS, ZFAND3, MACF1, ASAP1, HSP90AB1, HSPA5, TTC3, COL5A2, GNPDA1, POLA1, SLCO1B3, GPHN, MGAT5, PRELID2, FAF1,
GLS2, GOLGA4, CADM2, ANK2, HOOK2, CLTC, EHBP1, HERC4, SND1, SEC24A, ERC1, SDCCAG8, EIF4G1, DPH6, EIF4G3, LRPPRC, TFPI, BIRC6, CSMD3, ACAP2, DPYD, IARS1, HSPA8, VTI1A, TP63,
DNAJC5, INTS6, AP3B1, TAF15, CLIP1, ASCC3, PMEPA1, ZBTB38, IPO9, RAPH1, AHI1, NBAS, BRINP3, FNDC3B, DENND1A, PRKCE, HDAC9, HIVEP3, XRCC5, IQCJ-SCHIP1, KMT2C, HSPD1, HNRNPA2B1, ANKRD50, H1-0,
PSD3, SMCHD1, ADAR, HNRNPC, NUFIP2, PDIA4, SRSF1, MB21D2, SHC3, ZDHHC14, HELLS, NAV1, ZSWIM6, EIF4A2, GSK3B, RPS6KA3, WARS1, GNGT1, SIK3, SPIDR, CHCHD3, RAB27B, MTHFD2L, TRIM55, SLCO1B3-SLCO1B7

Decreased expression (100):
- VIM (vimentin)
- MT2A (metallothionein 2A)
- GPRC5A (G protein-coupled receptor class C group 5 member A)
- PTMA (prothymosin alpha)
- TMSB10 (thymosin beta 10)
- TMSB4X (thymosin beta 4 X-linked)
- SCD (stearoyl-CoA desaturase)
- ZMYND8 (zinc finger MYND-type containing 8)
- SLC38A2 (solute carrier family 38 member 2)
- FTL (ferritin light chain)
- RAI1 (retinoic acid induced 1)
- ACTG1 (actin gamma 1)
- FTH1 (ferritin heavy chain 1)
- SRGN (serglycin)
- RPL35A (ribosomal protein L35a)
- PABPC1 (poly(A) binding protein cytoplasmic 1)
- HMGA1 (high mobility group AT-hook 1)
- RB1CC1 (RB1 inducible coiled-coil 1)
- ERRFI1 (ERBB receptor feedback inhibitor 1)
- MT1E (metallothionein 1E)
- SERPINE1 (serpin family E member 1)
- CENPF (centromere protein F)
- GAPDH (glyceraldehyde-3-phosphate dehydrogenase)
- WSB1 (WD repeat and SOCS box containing 1)
- POTEF (POTE ankyrin domain family member F)
- KLHL24 (kelch like family member 24)
- BNIP3L (BCL2 interacting protein 3 like)
- OGA (O-GlcNAcase)
- IFITM1 (interferon induced transmembrane protein 1)
- NDRG1 (N-myc downstream regulated 1)
- RPS8 (ribosomal protein S8)
- SQSTM1 (sequestosome 1)
- AHNAK (AHNAK nucleoprotein)
- EIF1 (eukaryotic translation initiation factor 1)
- CLIP2 (CAP-Gly domain containing linker protein 2)
- SERPINA3 (serpin family A member 3)
- TNRC6B (trinucleotide repeat containing adaptor 6B)
- EZR (ezrin)
- MAP1LC3B (microtubule associated protein 1 light chain 3 beta)
- AKAP9 (A-kinase anchoring protein 9)
- TPT1 (tumor protein, translationally-controlled 1)
- TOP2A (DNA topoisomerase II alpha)
- RPS6 (ribosomal protein S6)
- EMP1 (epithelial membrane protein 1)
- YBX1 (Y-box binding protein 1)
- YBX3 (Y-box binding protein 3)
- TMEM123 (transmembrane protein 123)
- ANKRD12 (ankyrin repeat domain 12)
- SEPTIN7 (septin 7)
- PAIP2 (poly(A) binding protein interacting protein 2)
- KDM5B (lysine demethylase 5B)
- SLC25A36 (solute carrier family 25 member 36)
- BRWD1 (bromodomain and WD repeat domain containing 1)
- S100A6 (S100 calcium binding protein A6)
- CDK19 (cyclin dependent kinase 19)
- SLK (STE20 like kinase)
- PHF3 (PHD finger protein 3)
- ZFP36L1 (ZFP36 like 1 zinc finger CCCH-type)
- KLF6 (KLF transcription factor 6)
- UACA (uveal autoantigen with coiled-coil domains and ankyrin repeats)
- NEK7 (NIMA related kinase 7)
- ITGB4 (integrin subunit beta 4)
- CCDC91 (coiled-coil domain containing 91)
- PNRC1 (proline rich nuclear receptor coactivator 1)
- GCLM (glutamate-cysteine ligase modifier subunit)
- SERPINB1 (serpin family B member 1)
- ZNF217 (zinc finger protein 217)
- KHDRBS1 (KH RNA binding domain containing, signal transduction associated 1)
- MT1X (metallothionein 1X)
- SMARCC1 (SWI/SNF related BAF chromatin remodeling complex subunit C1)
- UBE2B (ubiquitin conjugating enzyme E2 B)
- EXOC4 (exocyst complex component 4)
- PAN3 (poly(A) specific ribonuclease subunit PAN3)
- AHNAK2 (AHNAK nucleoprotein 2)
- NFAT5 (nuclear factor of activated T cells 5)
- TNFRSF6B (TNF receptor superfamily member 6b)
- PGK1 (phosphoglycerate kinase 1)
- RACK1 (receptor for activated C kinase 1)
- PHF21A (PHD finger protein 21A)
- HBP1 (HMG-box transcription factor 1)
- EPS15 (epidermal growth factor receptor pathway substrate 15)
- S100A10 (S100 calcium binding protein A10)
- CREBRF (CREB3 regulatory factor)
- TFDP2 (transcription factor Dp-2)
- WASF2 (WASP family member 2)
- RPLP1 (ribosomal protein lateral stalk subunit P1)
- LOC112694756 (uncharaterized LOC112694756)
- KDM3A (lysine demethylase 3A)
- PCBP2 (poly(rC) binding protein 2)
- GCC2 (GRIP and coiled-coil domain containing 2)
- UBXN7 (UBX domain protein 7)
- ADAM17 (ADAM metallopeptidase domain 17)
- ESYT2 (extended synaptotagmin 2)
- VDAC1 (voltage dependent anion channel 1)
- RPS19 (ribosomal protein S19)
- CNOT2 (CCR4-NOT transcription complex subunit 2)
- SBF2 (SET binding factor 2)
- HSP90B1 (heat shock protein 90 beta family member 1)
- NAV2 (neuron navigator 2)
- MXI1 (MAX interactor 1, dimerization protein)
